Organism: Homo sapiens
Source: KnockTF
Method: differential expression after knockdown or knockout of a transcription factor or cofactor; direction is not given

Most changed genes, in the source's order (500):
VNN2 WNT4 FCGR2B POU1F1 SLC22A2 NRAP NEFM CD14 SPATA1 SLC27A6 ZNF80 ZNF682 MS4A4A CCDC198 FCGBP GSC2 ABCA8 FAP AGBL3 RALGPS2 SLC14A1 S100A7 SCN1A LRP2BP SOX18
MGAT4C MMP1 RGS13 KRTAP1-3 CLCA4 CCL27 LY6D DGKI GABARAPL3 GAS2 CRCT1 IL13RA2 CYP2U1 CILK1 HLA-DRA ZBTB33 SLC17A2 ZEB2 CDH17 CCL20 RHOBTB2 S100A8 PLP1 CLCA2 CXCL5
GREM2 UPB1 LY96 PCDHGB6 LIFR MKRN3 H1-6 NUPR1 CFAP70 PF4V1 CD69 LRRTM4 ADGRL4 BST2 TTLL1 GABRB3 CSF1R MC3R KDR ANO2 ANGPTL7 PCP4 PROS1 SIX3 MPHOSPH9
LRRC19 S100A9 PGAM2 C1QA SLC25A21 SLC5A12 SPINK1 RFPL1 CHL1 PDYN CNTN6 CD74 CYTIP CORO2B PTGFR CLEC2B LGSN ABCG5 PRSS50 ROBO1 BPESC1 VWA1 SERPINB3 GPR37 FRMPD4
DLK1 BMERB1 FGF20 MMP13 CBFA2T3 GASK1B CXCL3 SLC19A3 HOXB3 MAPKBP1 ICAM4 RNF25 FRS2 GPR3 PRKAR2B PLA2G2E EN2 PTPRT ADAM28 TRIM9 SENP7 APOBEC3F H4C9 OLFM4 SOX3
RAB40A CRYGA RNF19A GPA33 TMEM209 SST DPPA4 SERPINB4 SLC38A4 GRIN2D TRIM25 CYP3A5 FGA SLC30A4 DAGLA CYBRD1 BTF3P11 PRR5L HLA-DPA1 ADGRE3 HEMK2 PSORS1C1 KCNE5 HDC FGFR3
TSPOAP1 GLP2R MTNR1A LAMP3 RAB40AL ENPP2 KLRC4 ID2B ZNF391 DKK4 ADAM15 CCL17 GNG7 PAK1 PTPRCAP NLGN4X VIL1 COL11A1 MICAL1 IQCH AK5 ZBBX CCN5 FBLN5 PRMT8
HAS1 C1R MCTP1 MC5R SLC66A3 MAFK SLC5A7 CCK TRDN FMO1 SLC13A1 ANO3 ZNF613 CLPS RCAN3 MMP10 VASH2 ABCA1 IL2 ABCD2 CYSLTR2 C1orf115 UGT2A3 MACF1 CPVL
LMTK1 ULBP2 STMN3 ARNT2 MUSK PRDM13 FAT2 IRAK3 HSD17B1 ONECUT1 PMFBP1 SFRP5 APBA1 IRF8 PRTN3 HAAO SLC15A3 NOVA2 RERGL GRM5 GRIA4 MYL9 TMEM144 RGS11 FEZF2
GIPR H3C8 PDZK1IP1 TTLL7 OR51E2 MPZ RASL12 PLAT PDE6A VNN1 GPR19 HNRNPA3P1 SLC13A2 THSD7A PRG3 ITGAM PCDHB1 CHRM4 BAIAP2L2 SH3BGR TBX3 LINC02249 NPY1R EFNA3 SGK1
ST8SIA1 PLN BCL2A1 H2AC15 ART4 LRRTM2 SLC2A2 PPARGC1A SAMSN1 PTH2R ANGPTL4 TREM1 ZNF471 CCN6 CDADC1 ALDH3A1 MCF2L2 MGAM GYPE SPINK4 CEBPD GLS2 CD40LG RDH16 LRP5
TNFRSF10D EGFL7 KCTD12 CYP2F1 NDOR1 FFAR2 CYP1A1 CSTA LCP2 COL9A3 KLK15 FBXO22 SELE PLA1A ZNF407 TEKT2 GREB1 CELP CASS4 ATXN8OS DOK3 RARRES1 PROM1 BEST2 RNASE3
PCSK2 PSG3 TPSD1 NGFR TAT HTR2B ITGA1 GMIP KLHL29 ALPP BBOX1 LHX2 ZBP1 MIA PTCD2 DLEU2L HBD MMRN1 HS3ST3A1 IRAK4 GJA5 BAALC GBX2 METRN HGC6.3
PDE4DIP ZNF696 PMEPA1 SCN3A ELAPOR1 HOPX GNGT1 PMS2P4 MSLN ATG10 ACHE GPR143 PSG7 RNFT1 TRABD CDH9 GPRC5D ADGRV1 CD8A ZNF528 DEPDC5 KRT83 RAB38 BAIAP3 SLC4A10
LOC1720 ANKS1B MAST3 CXCL6 CT62 NEUROD6 MCHR1 HTR2C GPC5 DNAJC28 ST3GAL1 FNDC11 B3GNT3 KCNV2 TNFSF10 CYTH3 E2F5 DOC2B ENPP4 PTX3 PLEKHH3 POU3F2 TAGLN TMEM143 SERPINB13
RGN RASA3 PLAAT1 COL8A1 GPR17 SLC35E3 ARHGEF17 MAG TLR2 C2orf72 RNASE2CP MYL11 NIBAN1 MIR622 GBA3 ZIC3 APOF DCBLD2 SERINC2 E2F2 CAV3 ATG16L1 SLC8A1 ENPEP PARD6B
H1-5 SCARF1 SOX14 CCL2 RPL3L ANG WNT10B H1-4 SOX21 BFSP2 HAUS6 MYH1 TSHZ2 CA9 FMO6P GHSR LILRA1 H4C8 EYA3 ZNF480 SCIN PALMD ERMAP GADD45G TREML2
MEIS3P1 ZNF750 C8G GRM2 RBP1 PRND NKX2-8 ABLIM3 HPCA PENK SLIT3 SERGEF FAM174B APOH C10orf95 ADGRL3 NAALAD2 H3C11 KRT36 QPCT MBL2 C4BPB POLM RENBP CDON
ELK4 CCL4 RAC3 SCTR SIM1 MYOZ3 FXYD2 CDA ZIC1 RAPGEFL1 ZCCHC24 MAPK3 HLA-DMA ADRA2C GRIN2C KCND2 RETN MAP3K8 PAPOLG RGR RBP3 IQSEC2 TMEM212 SALL1 KLHL11
TNFSF15 AKR1C1 VRTN NSG2 SPINK2 NTF3 HLA-DPB1 TBC1D29P C3orf36 NUDT4 JCHAIN EGOT ATP4A TMEM156 NDRG1 FOXB1 HTR3B IL5 CRYAB CD96 ACOX2 GPX5 SYCP2 IL12RB1 SLC16A4

Perturbed factor: TP63 (DataSet_01_196)
